IKBKB KO MOUSE GSE22223 SAMPLE 2779
Mus musculus, KEA3, kinase perturbations GEO library

Content: genes that change after a single kinase is perturbed (GEO study)

Genes (404):
Capza2, Stard7, Cltc, Adam8, Pmaip1, Abca1, Coro1a, Dazap2, Tm9sf2, Ifrd1, Psmb9, Slc3a2, Cd48, Oas1a, Cxcl16, Cfp, Fxyd5, Usp8, Sema4a, Pld4, Glipr1, Csf2rb2, Hnrnph2, P2ry6, Nckap1l,
Nmi, Nos2, Jak2, Skil, Rnf130, Map2k1, Ehd4, Selenot, Rcn2, Jund, Fcgr1, Gm13430, Tlr1, Clec10a, Msr1, Etv3, Vbp1, Arhgdib, Cd44, Rilpl2, Ppp2ca, Tmed2, Tspo, Irf7, Bnip3,
Zfp36l1, Rnase4, Selp, C1qa, Cd86, Stard8, App, Rin2, Tlr3, Abcc1, Vps4b, Rnf149, Cd28, Ccl22, Irgm1, Ddx5, Fos, Mrc1, Kif5b, Pdia3, Atp6ap2, Pmp22, Dek, Fbxw11, Serpinb2,
Rbbp7, Chmp4b, Snrpd2, H2-Aa, Id2, Sumo1, Plgrkt, Lpxn, Litaf, Gm8615, Prdm1, Srxn1, Dck, Cycs, Ecm1, Tnfrsf1b, Neat1, Errfi1, Mob1a, Ddx3x, Napsa, Vegfa, Mpeg1, Bach1, Epsti1,
Cttnbp2nl, Sqstm1, Vasp, Rap1b, Hspa5, Ifngr1, Pf4, Gpr137b-ps, Isg20, Slc2a1, Glrx, Snx2, Rab20, Trim30a, Mcl1, Arpc5, Rragc, Ncf2, Tmem176b, Sash1, Sell, Prnp, Tra2a, Rab5if, Trf,
Lilrb4a, Ccl12, Odc1, Mbnl1, Upp1, Tiparp, H2-T22, Cd83, Fcgr2b, Serp1, Ier3, Tubb6, Pisd, Cxcl11, Gm4076, Sdcbp, Hnrnpl, Cd53, Prdx6, Irf5, Hmga1b, Cbfb, Ap3s1, Ptpro, Septin7,
Hexb, Hmox2, Fgl2, Kctd12, Rnh1, Itga5, St6gal1, Arl4c, Ggta1, Basp1, Gpx1, Hif1a, Zfp36, Serpinb8, Xbp1, Zbp1, Gdi2, Nrros, Clec7a, Ifitm6, BC094435, Rbms1, Parp12, Noct, Hspa8,
Eif2s3x, Dock2, Lgals9, Pirb, Sh3bgrl, Il1rn, Blvra, Ifi27l2a, Csde1, Tmem176a, Ifi211, Atp6v0e, Oasl2, Cxcl10, Dab2, Unc93b1, Ucp2, Bcl10, Pisd-ps3, Ranbp2, Tpi1, Ms4a4c, Irf8, Ccr1, Ifi205,
Dync1i2, Aftph, Plxnb2, Golga7, Cyrib, Rpl3, Mmp8, Ifi204, Lipg, Hnrnpf, Junb, Hp1bp3, Ms4a6b, Glud1, Eif4a1, S100a10, Capza1, Rab7b, Riok3, Ifi209, Jmjd1c, Plin2, Slfn8, Csf1r, C3,
Serinc3, Cyp27a1, Ly9, Cd274, Mid1ip1, Vim, Lamp2, Sat1, Ccr5, Il2rg, Fcgr4, Ly86, Parp9, Cd300a, Rtp4, Fndc3a, Mx1, Itgam, Man1a, Trim25, Wdr1, Ap2s1, Cyfip1, Fh1, Jdp2,
Sec23b, Antxr2, Socs3, Cd74, Pitpna, Niban2, Ncoa4-ps, F13a1, Themis2, Ugt1a10, Casp1, Scamp2, Morf4l1-ps1, Ccl7, Itprid2, Mxd1, Rraga, Myd88, Tifa, Il4ra, Anxa4, Ctsc, Taok3, Emp1, Slc28a2,
Wasf2, Jak1, Erdr1x, Prcp, Gm2223, Srsf5, Actr3, Serpina3g, Tor1aip1, Oasl1, Tle4, H2-K1, Shisa5, Zfand6, Cmtm6, Fes, Prkar1a, Amfr, Casp8, Slfn4, Ist1, Uba1, Ssr3, Marcks, Ywhaz,
Capn2, H2-Ab1, Tlr2, Fcrl2, Akr1b8, Zfp281, Tmed5, AY036118, Pltp, Ell2, C3ar1, Hcls1, Fyb1, Il15, Ets2, Sowahc, H3f3b, Hsp90b1, Metrnl, Copa, Pnp, Zfand5, Rtn4, Ifit3, STXBP3A,
Thbs1, Rgl1, Birc3, Clec4a2, Ddx60, Stat1, Slamf7, Nipa2, Gmfg, Jarid2, Clec4n, Atf3, H2-Eb1, Rab5a, Wwp1, Slc15a3, Rnf19b, Il7r, Dnajb9, Ifi203, Lsp1, Ndel1, Fcgr3, Procr, Ccl6,
Fcgrt, Zeb2, Arl6ip5, S100a11, H2-T23, Mdm2, Smox, Stk17b, Cd72, Txnip, Tgfbi, Cytip, Evi2b, Laptm4a, Dusp1, Cmpk1, Ly6a, Gna13, Calr, Rnd3, Gm13363, ADSS, Oser1, Pfkfb3, Cebpb,
Tank, Serinc1, M6pr, Ptprc, Arpc3, Nfxl1, Ms4a6d, RAB1, Snap23, Ifitm2, P2rx4, Psmd8, Ms4a6c, AF251705, Cd164, Picalm, Tpd52, Hilpda, Inpp5b, Xist, Stat3, Tlr8, Fem1b, Itm2c, Iigp1,
Mndal, Npy, Emb, Tnfsf13
